CPC006 HEPG2 6H-bx-795-10.0
Homo sapiens, Enrichr library LINCS L1000 Chem Pert

Set type: genes differentially expressed after treatment with a drug or compound
Resource: https://clue.io/

Up-regulated or higher (69):
AAGAB, ACAA2, ACADL, ADCK2, ADCY9, ADH5, ADSL, AHCYL2, AIMP2, AKR1C3, ALDH18A1, AMZ2, ANGPT2, APAF1, APOOL, ARHGAP33, ARHGAP35, ARID5B, ATP6V0A2, ATXN10, BATF, BCL10, BCL2, BCR, CARMIL1,
CBLB, CCND3, CD163, CDH3, CDK16, CERS4, CHMP1B, CLDN7, CNPY2, COIL, DDB2, DEFB1, DHRS7, DICER1, DKK3, DNAI2, DSG2, EMC7, ESR1, FAM149B1, GNAL, HBB, HSPG2, IDS, INHBE,
ITGB4, JPT2, KCNK1, MLN, NAXD, NR2E3, NUP62, PAN2, PGRMC1, RAB3GAP2, RAD51C, RAP1GAP, SH3BP5, TMCO1, USP14, ZNF329, ZNF821, ZNF83, ZNF862

Down-regulated or lower (66):
- GOSR1 (golgi SNAP receptor complex member 1)
- KLHL21 (kelch like family member 21)
- NREP (neuronal regeneration related protein)
- BSPRY (B-box and SPRY domain containing)
- EHD2 (EH domain containing 2)
- CAMSAP2 (calmodulin regulated spectrin associated protein family member 2)
- SIKE1 (suppressor of IKBKE 1)
- SSTR3 (somatostatin receptor 3)
- PTPN13 (protein tyrosine phosphatase non-receptor type 13)
- CDC16 (cell division cycle 16)
- ATP8B4 (ATPase phospholipid transporting 8B4 (putative))
- TAF6 (TATA-box binding protein associated factor 6)
- IGHM (immunoglobulin heavy constant mu)
- PLXDC1 (plexin domain containing 1)
- ARL6IP4 (ARF like GTPase 6 interacting protein 4)
- RPL18 (ribosomal protein L18)
- ICAM3 (intercellular adhesion molecule 3)
- SLC29A1 (solute carrier family 29 member 1 (Augustine blood group))
- PLS3 (plastin 3)
- HUS1 (HUS1 checkpoint clamp component)
- CAV1 (caveolin 1)
- CHIC2 (cysteine rich hydrophobic domain 2)
- BHLHE40 (basic helix-loop-helix family member e40)
- RASGRP2 (RAS guanyl releasing protein 2)
- PLSCR2 (phospholipid scramblase 2)
- IL1B (interleukin 1 beta)
- SESN1 (sestrin 1)
- SNHG20 (small nucleolar RNA host gene 20)
- RFPL2 (ret finger protein like 2)
- PLP1 (proteolipid protein 1)
- SLC22A1 (solute carrier family 22 member 1)
- EGFL6 (EGF like domain multiple 6)
- SLC3A2 (solute carrier family 3 member 2)
- IFT74 (intraflagellar transport 74)
- PRDX6 (peroxiredoxin 6)
- CASP3 (caspase 3)
- BCAT2 (branched chain amino acid transaminase 2)
- TANC2 (tetratricopeptide repeat, ankyrin repeat and coiled-coil containing 2)
- PLXNA1 (plexin A1)
- CALML4 (calmodulin like 4)
- SF1 (splicing factor 1)
- TUBB6 (tubulin beta 6 class V)
- ZNF586 (zinc finger protein 586)
- ATP2C1 (ATPase secretory pathway Ca2+ transporting 1)
- AKAP13 (A-kinase anchoring protein 13)
- CYP4B1 (cytochrome P450 family 4 subfamily B member 1)
- GADD45A (growth arrest and DNA damage inducible alpha)
- CAPNS1 (calpain small subunit 1)
- POU5F1P4 (POU class 5 homeobox 1 pseudogene 4)
- NPAS2 (neuronal PAS domain protein 2)
- ITPR1 (inositol 1,4,5-trisphosphate receptor type 1)
- RNASEH2A (ribonuclease H2 subunit A)
- ASGR1 (asialoglycoprotein receptor 1)
- MELK (maternal embryonic leucine zipper kinase)
- INTS9 (integrator complex subunit 9)
- CNMD (chondromodulin)
- POLR2I (RNA polymerase II subunit I)
- MSX1 (msh homeobox 1)
- CYLD (CYLD lysine 63 deubiquitinase)
- KRT10 (keratin 10)
- DPF2 (double PHD fingers 2)
- RRN3 (RNA polymerase I transcription factor RRN3)
- BTN3A3 (butyrophilin subfamily 3 member A3)
- FPR3 (formyl peptide receptor 3)
- HSPH1 (heat shock protein family H (Hsp110) member 1)
- NCR1 (natural cytotoxicity triggering receptor 1)
